Organism: Homo sapiens
Source: Harmonizome dataset LINCS L1000 CMAP CRISPR Knockout Consensus Signatures
Set type: gene perturbation
Association: gene-gene associations by differential expression of gene A following perturbation of gene B
Measurement: gene expression by L1000 assay

Increased expression (249):
AKR1C2 TGFBI NUDT9 AKR1C1 MAGEA3 RPS4Y1 HSPA1A POSTN MAGEA12 NEAT1 HS2ST1 KRT17 KYNU DNAJB2 RABEP2 MET CCN2 SKIC2 OSBPL10 CALCA UGT2B28 TCTA AACS SIRT3 KRT14
NECTIN3 CCNA2 DHRS2 CD55 TCIM CADM1 NELL2 MAGEA1 PGGHG HSPA6 AIM2 KRT7 PLXND1 AKR1C3 IGHMBP2 ASPH CRYAB POLR2D CXCL2 PERP CCN3 APOD MIR22HG CRISPLD2 SQSTM1
CNPY3 GAS2 SIK1 EGR1 DMD MVP PNN HOMER2 ADGRG2 ABCC1 SLC2A6 CDKN1A PPP1R14B ACSL1 AGAP1 IRS2 TYMP SLC1A1 C4BPB PIEZO2 SYBU S100A4 AQP3 NDRG1 CYP26B1
PLXNB2 NEU1 SULT1A2 AKAP8 PXDC1 TM4SF1 SLC20A1 COMP RBM47 CXADR PFKP ABHD3 ELN SCGB2A2 INHBA INPP4B IFI30 SERPINF1 S100A11 NEFH FAM13A SLC38A1 GNMT PTTG1IP SLC35D1
CMAHP AZGP1 TXNRD1 GOLPH3 HNRNPDL SRD5A1 ATP8A1 HSPB1 DSP RNF128 IGF2R LAMB3 JMJD6 MMP2 CYP1A1 NRCAM FADS3 TSPAN8 ZFC3H1 TOX3 NEDD9 GNAI1 LRP4 PLOD3 SH3BP4
UCP2 MAPK8IP3 CEMIP2 MLLT3 MCCC2 ITPRID2 TIPARP PLPP1 MAFB ZMIZ1 GPNMB C11orf71 CHKA RETREG2 MCAM MYC TSPAN13 DAPK1 TES TCIRG1 DUSP10 EFHD2 GPX2 GLA CCDC86
ENPP1 MED13 RGS16 ACSL3 ANKRD28 HSPB8 UNC45A LGR5 MAGEA4 MICAL1 ACAA1 ZFAND5 NXF1 SEC14L1 ATP1B1 FNDC3B SPATS2L SLC16A6 KDM5D MAN2C1 DGKD TNNC1 LIPG PDLIM4 SULT1A1
TNC TIMP1 GALNT2 CASK PPARG EFNA1 CXCL13 CYP1B1 CLPX MRPS30 ZNF706 DLX2 UGT2B4 BMP2 SSX1 YTHDC1 HBP1 ARGLU1 RSRC2 ITGA5 UBR2 PTPRM SLC18A1 ARG2 ACADL
RGL2 SPOCK1 PNISR NOTCH2NLA AHR MFAP3L ACADVL SNRNP70 NCOR2 SLC39A8 PCP4 PPFIA1 SLC19A2 SMYD2 SC5D PON3 CTSC MARCHF6 NAV2 SCGN AGT HTATIP2 KCNK12 RCBTB1 PLXNA1
CD14 GRWD1 ZYX ITPR2 PIP TAGLN ANGPTL4 HMOX1 COL16A1 TENM3 DST SERPINA1 NKX2-1 IRAK1 FOSB CP JMJD1C YBX3 IL27RA ENAH CLASP1 TPD52L1 DSG1 ALDH1A1

Decreased expression (250):
CA2, HBB, CXCL12, RNASE1, CLC, MS4A3, GJA1, DEFA4, AK4, FIS1, PLAT, CTSG, CA12, IGFBP2, RNF167, BEX1, ITGAE, PDGFRA, STOM, PBX1, RNASE2, PITX3, BPI, S100A8, XIC,
TENT5C, PRG2, METRN, FGFR3, DEFB1, GYPC, TXLNA, CST7, AKR7A2, HBD, EIF5A, LTBP1, CEACAM8, PNMA8A, ALDH1A2, MMP8, ADD3, GATM, SRGN, EIF3I, S100A7, BAMBI, POLE2, LGALS13, MRPS16,
RNASE3, PEG3, KRCC1, EHF, DLK1, AOC1, TFF1, NDN, CCNG1, HPGD, CETN2, MPO, ATRAID, FAM3C, LTF, S100A9, DNAJA3, EFEMP1, C1orf54, PLAGL1, RNF144A, HILPDA, GINS1, SRC, CSF2RB,
PLPBP, CD200, HOPX, NDUFB5, ELANE, SFRP1, KLK10, ZFP36L2, IDH2, KRT13, SNRPD2, COX7B, RAB25, WASF1, PSTPIP2, LAPTM5, PTGER4, FAM171A1, RPL36, TRMT2B, UGCG, PITX1, CHAC1, TXNIP, KLK8,
TCEAL9, PIN1, COL4A5, PNMA2, FMO1, NUSAP1, RNASE6, LCN2, SLC4A1, TMEM14B, ZNF264, CD48, AREG, FXYD3, BCL11A, SMARCD2, MYH10, TAL1, IMPDH2, RECK, BNC2, AKR7A3, CAMK2N1, TNFAIP8, ALDH6A1,
MNDA, DLST, GUCY1B1, MMP1, UQCR11, GREB1, LRRC17, RAB33A, CSTA, RPA2, LTA4H, GUK1, PI3, CDC42, TCF21, GUCY2C, POLE3, HTRA1, PHACTR4, PCYOX1L, CSRP3, BEX3, B3GNT2, CLDN7, FJX1,
TPGS2, PLGRKT, ADCY3, PEA15, TSPAN5, F2R, CDCA4, XK, RASGRP1, AHSP, RPS5, PPP3CB, TIMM9, B3GNT1, ECHDC2, NUCKS1, ARID4A, THBS1, NHERF1, LST1, OLFM4, GALNT11, PRDX2, SERPINB2, PDIA3,
CENPU, SERF2, LRIG1, GPX1, IPO13, HMMR, NHP2, COXFA4, ADAT1, C7, SLC6A8, SCD, PLTP, DIRAS3, FBXO5, RGCC, EFHD1, ATP2B4, CLEC11A, GOLGA7, DUT, CES1, ARMCX1, PLAU, RPS17,
BEX4, TBXA2R, TMOD1, RPA3, GMFG, TST, RBBP4, H1-10, LAMP3, CNTN1, DLGAP5, RAB38, CPVL, PHLDA1, SKP1, WWC1, RLIG1, CYCS, FCGBP, RSL24D1, CLDND1, ADO, NDUFA7, ACTB, PRKCQ,
IFT52, PADI2, ZNF652, LOX, PRKAR2B, GUCY1A1, RHCG, CPOX, STOML2, VANGL1, DNALI1, MUC5AC, HSBP1, ELAVL1, SLC25A24, NPHS2, GNAS, STX8, GPM6A, ABHD10, KLHL27, BMP4, SUCLG2, LSM1, IGFBP5

Gene list: ENTPD2
ectonucleoside triphosphate diphosphohydrolase 2. The protein encoded by this gene is the type 2 enzyme of the ecto-nucleoside triphosphate diphosphohydrolase family (E-NTPDase). E-NTPDases are a family of ecto-nucleosidases that hydrolyze 5'-triphosphates. This ecto-ATPase is an integral membrane protein. Alternative splicing of this gene results in multiple transcript variants. [provided by RefSeq, Jul 2008] (NCBI Entrez Gene Database, 954)
Link: https://ncbi.nlm.nih.gov/gene/954
